LJP005 HS578T 3H-CGP-60474-0.04
Homo sapiens, Enrichr library LINCS L1000 Chem Pert

Set type: genes differentially expressed after treatment with a drug or compound
Resource: https://clue.io/

Up-regulated or higher (53):
- VSNL1 (visinin like 1)
- GSN (gelsolin)
- NMU (neuromedin U)
- TFPI2 (tissue factor pathway inhibitor 2)
- MXRA5 (matrix remodeling associated 5)
- CDH3 (cadherin 3)
- PSMB8 (proteasome 20S subunit beta 8)
- FLRT2 (fibronectin leucine rich transmembrane protein 2)
- ANPEP (alanyl aminopeptidase, membrane)
- RTN1 (reticulon 1)
- CHGB (chromogranin B)
- AKR1C2 (aldo-keto reductase family 1 member C2)
- NBPF10 (NBPF member 10)
- CP (ceruloplasmin)
- SPARCL1 (SPARC like 1)
- KRT7 (keratin 7)
- DDX17 (DEAD-box helicase 17)
- NEFH (neurofilament heavy chain)
- CFB (complement factor B)
- TSPAN8 (tetraspanin 8)
- PNMA2 (PNMA family member 2)
- KRT17 (keratin 17)
- DMD (dystrophin)
- ATP6V0E2 (ATPase H+ transporting V0 subunit e2)
- FHL1 (four and a half LIM domains 1)
- BABAM2 (BRISC and BRCA1 A complex member 2)
- CPE (carboxypeptidase E)
- LAMB3 (laminin subunit beta 3)
- TMEM45A (transmembrane protein 45A)
- CXCL14 (C-X-C motif chemokine ligand 14)
- CST3 (cystatin C)
- AKR7A2 (aldo-keto reductase family 7 member A2)
- C3 (complement C3)
- LGALS3BP (galectin 3 binding protein)
- ARL6IP5 (ARF like GTPase 6 interacting protein 5)
- TMEM47 (transmembrane protein 47)
- IGF2BP3 (insulin like growth factor 2 mRNA binding protein 3)
- LAMP5 (lysosome associated membrane protein 5)
- MACROH2A1 (macroH2A.1 histone)
- PPT1 (palmitoyl-protein thioesterase 1)
- OLFM1 (olfactomedin 1)
- NEFL (neurofilament light chain)
- LYZ (lysozyme)
- SERPINF1 (serpin family F member 1)
- AKR1C1 (aldo-keto reductase family 1 member C1)
- HPRT1 (hypoxanthine phosphoribosyltransferase 1)
- FBLN1 (fibulin 1)
- GALC (galactosylceramidase)
- ABHD2 (abhydrolase domain containing 2, acylglycerol lipase)
- H1-2 (H1.2 linker histone, cluster member)
- SRPX (sushi repeat containing protein X-linked)
- NPTN (neuroplastin)
- RBKS (ribokinase)

Down-regulated or lower (56):
- ADM (adrenomedullin)
- ADRB2 (adrenoceptor beta 2)
- ARL4C (ARF like GTPase 4C)
- AZGP1 (alpha-2-glycoprotein 1, zinc-binding)
- BAMBI (BMP and activin membrane bound inhibitor)
- BTG1 (BTG anti-proliferation factor 1)
- CA12 (carbonic anhydrase 12)
- CBR3 (carbonyl reductase 3)
- CCNE2 (cyclin E2)
- CCNF (cyclin F)
- CDC25A (cell division cycle 25A)
- CDKN2AIP (CDKN2A interacting protein)
- CHORDC1 (cysteine and histidine rich domain containing 1)
- CITED2 (Cbp/p300 interacting transactivator with ED-rich tail 2)
- CKS2 (CDC28 protein kinase regulatory subunit 2)
- DDIT4 (DNA damage inducible transcript 4)
- DEPP1 (DEPP autophagy regulator 1)
- DNAJA1 (DnaJ heat shock protein family (Hsp40) member A1)
- DNAJB1 (DnaJ heat shock protein family (Hsp40) member B1)
- DNTT (DNA nucleotidylexotransferase)
- EED (embryonic ectoderm development)
- EFNA1 (ephrin A1)
- FCGR3B (Fc gamma receptor IIIb)
- GADD45B (growth arrest and DNA damage inducible beta)
- HES1 (hes family bHLH transcription factor 1)
- HILPDA (hypoxia inducible lipid droplet associated)
- HMGCR (3-hydroxy-3-methylglutaryl-CoA reductase)
- HMOX1 (heme oxygenase 1)
- ID2 (inhibitor of DNA binding 2)
- IER3 (immediate early response 3)
- INSIG1 (insulin induced gene 1)
- JMJD6 (jumonji domain containing 6, arginine demethylase and lysine hydroxylase)
- JUN (Jun proto-oncogene, AP-1 transcription factor subunit)
- KDM3A (lysine demethylase 3A)
- KLHL21 (kelch like family member 21)
- KLHL9 (kelch like family member 9)
- KLK10 (kallikrein related peptidase 10)
- MS4A1 (membrane spanning 4-domains A1)
- MYB (MYB proto-oncogene, transcription factor)
- NCK1 (NCK adaptor protein 1)
- NFIL3 (nuclear factor, interleukin 3 regulated)
- NKX3-1 (NK3 homeobox 1)
- PFKFB3 (6-phosphofructo-2-kinase/fructose-2,6-biphosphatase 3)
- PODXL (podocalyxin like)
- RHOB (ras homolog family member B)
- RPP38 (ribonuclease P/MRP subunit p38)
- SAP30 (Sin3A associated protein 30)
- SELL (selectin L)
- SIAH2 (siah E3 ubiquitin protein ligase 2)
- SLC38A2 (solute carrier family 38 member 2)
- SLC5A3 (solute carrier family 5 member 3)
- SOX4 (SRY-box transcription factor 4)
- TFAP2C (transcription factor AP-2 gamma)
- TLR4 (toll like receptor 4)
- VEGFA (vascular endothelial growth factor A)
- XBP1 (X-box binding protein 1)
